# metoclopramide-2315

Organism: Homo sapiens
Source: Harmonizome dataset CMAP Signatures of Differentially Expressed Genes for Small Molecules
Set type: small molecule perturbation
Association: gene-small molecule associations by differential expression of gene following small molecule perturbation
Measurement: gene expression by microarray

Increased expression (97):
- ABCA7 (ATP binding cassette subfamily A member 7)
- ABCB8 (ATP binding cassette subfamily B member 8)
- ADCY1 (adenylate cyclase 1)
- AHNAK2 (AHNAK nucleoprotein 2)
- AKR1B1 (aldo-keto reductase family 1 member B)
- ATP10A (ATPase phospholipid transporting 10A (putative))
- BTG2 (BTG anti-proliferation factor 2)
- CCL22 (C-C motif chemokine ligand 22)
- CCN3 (cellular communication network factor 3)
- CD53 (CD53 molecule)
- CD80 (CD80 molecule)
- CD82 (CD82 molecule)
- CEACAM7 (CEA cell adhesion molecule 7)
- CERS4 (ceramide synthase 4)
- CIZ1 (CDKN1A interacting zinc finger protein 1)
- CLCN4 (Cl-/H+ antiporter 4)
- CNGB1 (cyclic nucleotide gated channel subunit beta 1)
- CNR2 (cannabinoid receptor 2)
- CUZD1 (CUB and zona pellucida like domains 1)
- DGCR8 (DGCR8 microprocessor complex subunit)
- DLX2 (distal-less homeobox 2)
- DYNC1LI2 (dynein cytoplasmic 1 light intermediate chain 2)
- EPHB2 (EPH receptor B2)
- ETV5 (ETS variant transcription factor 5)
- FHL1 (four and a half LIM domains 1)
- FOXF2 (forkhead box F2)
- FUT7 (fucosyltransferase 7)
- GCNT1 (glucosaminyl (N-acetyl) transferase 1)
- GK2 (glycerol kinase 2)
- GLYR1 (glyoxylate reductase 1 homolog)
- GM2A (ganglioside GM2 activator)
- GMPR (guanosine monophosphate reductase)
- GPR15 (G protein-coupled receptor 15)
- GRIN2A (glutamate ionotropic receptor NMDA type subunit 2A)
- HIPK3 (homeodomain interacting protein kinase 3)
- IGL (immunoglobulin lambda locus)
- IGLJ3 (immunoglobulin lambda joining 3)
- INPP4A (inositol polyphosphate-4-phosphatase type I A)
- IRF4 (interferon regulatory factor 4)
- KCNMB2 (potassium calcium-activated channel subfamily M regulatory beta subunit 2)
- KIR2DS1 (killer cell immunoglobulin like receptor, two Ig domains and short cytoplasmic tail 1)
- KLK8 (kallikrein related peptidase 8)
- KREMEN2 (kringle containing transmembrane protein 2)
- LENEP (lens epithelial protein)
- LINC00216 (long independently transcribed non-coding RNA 216)
- LYZL6 (lysozyme like 6)
- MC2R (melanocortin 2 receptor)
- MDM2 (MDM2 proto-oncogene)
- MTCP1 (mature T cell proliferation 1)
- MYL4 (myosin light chain 4)
- NAA80 (N-alpha-acetyltransferase 80, NatH catalytic subunit)
- NEAT1 (nuclear paraspeckle assembly transcript 1)
- NR2E3 (nuclear receptor subfamily 2 group E member 3)
- NUP88 (nucleoporin 88)
- NXPE3 (neurexophilin and PC-esterase domain family member 3)
- PARVB (parvin beta)
- PCDH1 (protocadherin 1)
- PCNX1 (pecanex 1)
- PGLYRP4 (peptidoglycan recognition protein 4)
- PKNOX2 (PBX/knotted 1 homeobox 2)
- PLCD1 (phospholipase C delta 1)
- PLTP (phospholipid transfer protein)
- POU5F1B (POU class 5 homeobox 1B)
- PPFIBP2 (PPFIB scaffold protein 2)
- RAB6B (RAB6B, member RAS oncogene family)
- RASSF2 (Ras association domain family member 2)
- RBFOX1 (RNA binding fox-1 homolog 1)
- RCN3 (reticulocalbin 3)
- RHBDD3 (rhomboid domain containing 3)
- RMND5A (required for meiotic nuclear division 5 homolog A)
- S100A13 (S100 calcium binding protein A13)
- SBNO2 (strawberry notch homolog 2)
- SDC2 (syndecan 2)
- SERPINB13 (serpin family B member 13)
- SERPINE2 (serpin family E member 2)
- SIGLEC6 (sialic acid binding Ig like lectin 6)
- SIK3 (SIK family kinase 3)
- SLC66A1 (solute carrier family 66 member 1)
- SLC9A5 (solute carrier family 9 member A5)
- STAG3 (STAG3 cohesin complex component)
- STRN (striatin)
- STXBP6 (syntaxin binding protein 6)
- TAGLN3 (transgelin 3)
- TBX6 (T-box transcription factor 6)
- TCHH (trichohyalin)
- TNFRSF10C (TNF receptor superfamily member 10c)
- TNFRSF25 (TNF receptor superfamily member 25)
- TOR4A (torsin family 4 member A)
- TRBC1 (T cell receptor beta constant 1)
- VIM (vimentin)
- VIPR1 (vasoactive intestinal peptide receptor 1)
- VPS13B (vacuolar protein sorting 13 homolog B)
- VPS13D (vacuolar protein sorting 13 homolog D)
- ZC3H7B (zinc finger CCCH-type containing 7B)
- ZFAND5 (zinc finger AN1-type containing 5)
- ZNF589 (zinc finger protein 589)
- ZSCAN2 (zinc finger and SCAN domain containing 2)

Decreased expression (98):
ABHD17B, ADGRG2, ARSB, ATP10D, B3GNT4, BTF3P12, C1QTNF3, C3, CA5BP1, CATSPERZ, CCDC186, CCT6B, CDK3, CIDEB, CNGB3, CPPED1, DAPP1, DEFA4, DENND2B, DENND5B, DEPTOR, DGKE, DHRS3, DHX35, DRC8,
EFNA3, ELOVL4, EMID1, EMSY, ERN2, FAM30A, FBXO2, FKBP5, FMO4, GEM, GINS4, GNL3LP1, GPRIN2, GSTM5, GSTT1, GUSBP3, H3C2, ITGA10, ITGA3, ITPKB, JMJD4, KCNN2, KCNS1, KDM7A, KIAA0894,
KIF13A, LHX1, MAPKBP1, MECR, NLRX1, NOL12, NPY5R, NYNRIN, OR12D2, PCDHB13, PHC3, PKD2, PLAC1, PODNL1, PSTPIP2, PTP4A3, PTPRS, PTTG3P, RAC3, RHOBTB2, RNPEPL1, SDC3, SLC16A6, SLC2A11, SLC68A1,
SOWAHC, SPINK5, STAG3L4, TAF4B, TGFB3, THBS3, TIMM9, TLR2, TM6SF1, TRAIP, TRIM5, TUBGCP5, VEGFB, ZFHX2, ZFP69B, ZNF165, ZNF205, ZNF212, ZNF442, ZNF480, ZNF506, ZNF652, ZNF747
